# CPC006 PC3 24H-geldanamycin-10.0

Organism: Homo sapiens
Source: Enrichr library LINCS L1000 Chem Pert
Set type: genes differentially expressed after treatment with a drug or compound
Resource: https://clue.io/

Up-regulated or higher (109):
ATG4B, NAXD, COPS7A, ASIC2, SPRED2, PKP3, EPOR, RRAGA, ACAP1, DBI, KNG1, ENSA, MAN2B1, PTPN14, DNMT3L, PROM1, ALDH3B1, GPER1, IGHM, IGF1R, CCL25, FNBP1, RBPMS, UBE2L6, BSPRY,
CACNA2D2, GHITM, CORIN, PHGDH, EGLN1, DHRS7, CNTN1, GGCX, KRT4, MAP2K5, HSPB1, CMC2, ARID4B, C5, ZNF586, MAPKBP1, RPA2, COPS8, NAP1L1, CNTN2, HBB, ADH5, ATP13A1, DDR2, BTF3P11,
FOXJ2, EYA2, CAMK2B, RGS2, AMOT, DVL1, RBM48, CRYZ, BRD3OS, FBXL6, ASPN, ABHD2, STIMATE, CRELD2, GTF2A2, CBFA2T2, CORO1A, AMMECR1, MCM3, MARS1, CRTAP, FASTKD1, DMTF1, USP14, CYLD,
PCDH7, ABCE1, NREP, HSD17B11, ADD3, CAPN1, ACAN, ACACA, MAP3K7, CYP46A1, CYP2A6, DDX4, HSP90B1, BABAM2, PCLAF, PKLR, LYST, CASP6, RITA1, DECR2, EP400, CASP10, GAPDH, DICER1, PPP2R3B,
FAM204A, CSNK2A1, IGFBP1, QKI, CLPX, ATP2A3, AGFG1, DCTN5, HAX1

Down-regulated or lower (155):
CIB2, COX5B, PSMG1, ETNK1, H2BC8, HTR5A, KLC2, HNRNPH3, TGFBR2, BTG2, CPNE6, ABCC3, CYP51A1, LHCGR, PTPRC, CHI3L1, CHRNA4, APC2, EIF4EBP1, GUCY1A2, ABCA6, HEBP1, TNK2, GIP, COX7B,
SH3BP5, SACK1E, HPCA, GABRG2, BBS4, ALAD, KAZN, GADD45B, COPZ2, GINS3, BDH2, SPAG7, ARAP3, NRF1, EIF5A, ATXN2L, GUCY1B1, AMBRA1, KIAA0753, ABHD2, GNAT1, ANO10, HS3ST3A1, DNASE1L1, ADGRA2,
GPX7, B4GALNT1, CDC42EP3, OGFRL1, PROS1, LDHC, GTF2E2, PAFAH1B1, TRIB1, LHX2, CDK7, RFX5, H2AC4, KIF14, ESS2, GPX1, EPS8L2, CEP85, GAS7, CARMIL1, DDOST, ASTN1, BGN, TRAM2, DYRK2,
NRAS, AMD1, DCAF16, TOR1A, CCL18, ALOX5AP, LGR5, NENF, GNA11, BAHCC1, BCL6, ADCK2, ATP6V1A, RAB27A, KIF18B, CDC6, CNOT4, H2AC6, FAM149B1, IKBKE, SZRD1, CDC16, MBTPS1, RBM23, GARNL3,
ACOX1, OGT, SYTL2, DHRS9, ATF1, ADGRE3, GRN, NT5DC2, GAS2L1, DNAJC12, CALD1, TANK, MAP2K3, ANXA11, WWOX, SLC5A6, BMP3, DSCC1, USP22, AKT1, KIAA0509, ALOX12, CDKN2D, APOE, SCRN1,
BICC1, TANC2, AOX1, C14orf93, RPL10L, ACTA1, FOLH1, RUVBL1, XYLB, EPB41L2, DCAKD, OAT, IFNA2, IFT122, GPR65, ALOX12B, NUBP2, ARL1, BICD2, ATRX, ASNS, DPAGT1, BCLAF1, C7, KHSRP,
BTC, NR1H2, DLEC1, ATP6V1D, DCHS1
